# Trifluridine_SNU-1

Organism: Homo sapiens
Source: Harmonizome dataset Tahoe Therapeutics Tahoe 100M Perturbation Atlas
Set type: drug perturbation
Association: gene-drug perturbation associations by differential expression of gene following drug perturbation
Measurement: gene expression by RNA-seq

Trifluridine perturbation in SNU-1 cell line (Tahoe Therapeutics)

Increased expression (100):
- PTMA (prothymosin alpha)
- TPT1 (tumor protein, translationally-controlled 1)
- VCL (vinculin)
- HSP90AA1 (heat shock protein 90 alpha family class A member 1)
- RPS8 (ribosomal protein S8)
- NFAT5 (nuclear factor of activated T cells 5)
- ENO1 (enolase 1)
- RPS3 (ribosomal protein S3)
- TOP2A (DNA topoisomerase II alpha)
- MKI67 (marker of proliferation Ki-67)
- PDE4B (phosphodiesterase 4B)
- SMC4 (structural maintenance of chromosomes 4)
- RPL26 (ribosomal protein L26)
- HSP90AB1 (heat shock protein 90 alpha family class B member 1)
- RPS12 (ribosomal protein S12)
- TMSB4X (thymosin beta 4 X-linked)
- TJP1 (tight junction protein 1)
- KPNB1 (karyopherin subunit beta 1)
- RPLP0 (ribosomal protein lateral stalk subunit P0)
- CALM1 (calmodulin 1)
- LDHA (lactate dehydrogenase A)
- PKM (pyruvate kinase M1/2)
- ARL6IP1 (ARL6 interacting reticulophagy regulator 1)
- TPI1 (triosephosphate isomerase 1)
- B3GALT1 (beta-1,3-galactosyltransferase 1)
- RACK1 (receptor for activated C kinase 1)
- HSPB1 (heat shock protein family B (small) member 1)
- ZEB1 (zinc finger E-box binding homeobox 1)
- GNAS (GNAS complex locus)
- RPL31 (ribosomal protein L31)
- EBNA1BP2 (EBNA1 binding protein 2)
- CENPF (centromere protein F)
- BMP10 (bone morphogenetic protein 10)
- HSPA5 (heat shock protein family A (Hsp70) member 5)
- NPAS2 (neuronal PAS domain protein 2)
- RPS2 (ribosomal protein S2)
- TUBB4B (tubulin beta 4B class IVb)
- NAP1L1 (nucleosome assembly protein 1 like 1)
- ANXA1 (annexin A1)
- DUSP6 (dual specificity phosphatase 6)
- NPM1 (nucleophosmin 1)
- PGK1 (phosphoglycerate kinase 1)
- STAT1 (signal transducer and activator of transcription 1)
- RPS6 (ribosomal protein S6)
- HNRNPU (heterogeneous nuclear ribonucleoprotein U)
- RPL9 (ribosomal protein L9)
- RPS13 (ribosomal protein S13)
- S100A4 (S100 calcium binding protein A4)
- DIAPH3 (diaphanous related formin 3)
- NQO1 (NAD(P)H quinone dehydrogenase 1)
- KIF5B (kinesin family member 5B)
- CALM2 (calmodulin 2)
- TPM4 (tropomyosin 4)
- ALDH3A2 (aldehyde dehydrogenase 3 family member A2)
- SET (SET nuclear proto-oncogene)
- EIF3A (eukaryotic translation initiation factor 3 subunit A)
- MYO5C (myosin VC)
- RPL37A (ribosomal protein L37a)
- MATR3 (matrin 3)
- YWHAB (tyrosine 3-monooxygenase/tryptophan 5-monooxygenase activation protein beta)
- FOXP1 (forkhead box P1)
- RPL36A (ribosomal protein L36a)
- TPX2 (TPX2 microtubule nucleation factor)
- ATAD2 (ATPase family AAA domain containing 2)
- RPS27A (ribosomal protein S27a)
- TUBA1B (tubulin alpha 1b)
- CYB5B (cytochrome b5 type B)
- DLG1 (discs large MAGUK scaffold protein 1)
- GLI3 (GLI family zinc finger 3)
- SYNE2 (spectrin repeat containing nuclear envelope protein 2)
- MYL12B (myosin light chain 12B)
- ADAM10 (ADAM metallopeptidase domain 10)
- ANLN (anillin, actin binding protein)
- RPLP2 (ribosomal protein lateral stalk subunit P2)
- ROCK2 (Rho associated coiled-coil containing protein kinase 2)
- CSDE1 (cold shock domain containing E1)
- RRM2 (ribonucleotide reductase regulatory subunit M2)
- RPL7A (ribosomal protein L7a)
- HDAC9 (histone deacetylase 9)
- SMC3 (structural maintenance of chromosomes 3)
- UNC13A (unc-13 homolog A)
- TUBB (tubulin beta class I)
- NT5C2 (5'-nucleotidase, cytosolic II)
- HSPD1 (heat shock protein family D (Hsp60) member 1)
- RPL7 (ribosomal protein L7)
- SLC25A5 (solute carrier family 25 member 5)
- RPS17 (ribosomal protein S17)
- TM4SF1 (transmembrane 4 L six family member 1)
- HMGB2 (high mobility group box 2)
- YWHAE (tyrosine 3-monooxygenase/tryptophan 5-monooxygenase activation protein epsilon)
- CPED1 (cadherin like and PC-esterase domain containing 1)
- PA2G4 (proliferation-associated 2G4)
- CSE1L (chromosome segregation 1 like)
- NUCKS1 (nuclear casein kinase and cyclin dependent kinase substrate 1)
- MACROD2 (mono-ADP ribosylhydrolase 2)
- HSPH1 (heat shock protein family H (Hsp110) member 1)
- LDHB (lactate dehydrogenase B)
- NOP56 (NOP56 ribonucleoprotein)
- LOC102724023 (glutamine amidotransferase class 1 domain containing 3B)
- RPL18 (ribosomal protein L18)

Decreased expression (100):
GAPDH ERO1A GBE1 AKAP9 RTN4 RPL35A FLNB ANK2 HIVEP2 ITGB1 RBPJ NBAS CCNL1 GARS1 JMJD1C RPS23 KDM4C TBC1D22A IARS1 ETNK1 ASNS ZNF292 PHLDA1 TBL1XR1 PIK3C2A
BRD2 SSBP2 RICTOR ARRDC3 COG5 SBF2 UBA6 PTEN SEC31A ARHGAP12 DSCAM MAP1LC3B TMEM41B P4HB RALGAPA2 MON2 ATXN1 ARF4 POTEF ATP5F1B PDPK1 PICALM PCBP2 DIAPH2 RPL3
UBC PAN3 SREBF2 ZCCHC7 TPD52 TAPBP COG6 TTC3 NFKB2 GSK3B MGAT5 RUNX1 ATOSA OLA1 ZNF638 EIF4A2 RAB1A NCEH1 INTS6 LENG8 TENT4A BCKDHB IGF1R TSC22D2 HMGCS1
GPBP1L1 SAMD4A PTBP2 ADAM9 UBP1 KMT2E MAP3K2 BAZ2A CCDC93 CABIN1 ARHGEF10 HSPA9 TNFRSF10B DENND4A SEC24D WDR26 RHBDD1 EXT1 GOLGA4 N4BP2L2 CD55 INSIG1 TXNRD1 KIAA1328 TDRD3
